ASCC3
Homo sapiens, Harmonizome dataset CM4AI KOLF21J CRISPRi Gene Perturbation Atlas

activating signal cointegrator 1 complex subunit 3. This gene encodes a protein that belongs to a family of helicases that are involved in the ATP-dependent unwinding of nucleic acid duplexes. The encoded protein is the largest subunit of the activating signal cointegrator 1 complex that is involved in DNA repair and resistance to alkylation damage. Alternate splicing results in multiple transcript variants. [provided by RefSeq, Sep 2013] (NCBI Entrez Gene Database, 10973)

Set type: gene perturbation
Association: gene-gene perturbation associations by differential expression of gene A following perturbation of gene B
Measurement: gene expression by RNA-seq

Increased expression (330):
TXK MOB3C ZSWIM6 S1PR1 KLHDC8A SLC9C2 CAPN9 CLDN15 FDXACB1 GABRB1 KCNAB1 ZNF843 CYP2C8 OR2AG2 SLC12A6 PRRT2 PCDH19 MEF2A CELF6 LRRTM2 TMEM221 DUOX1 WFDC10B TMPRSS11D TMC2
CDX4 C19orf84 SHISA7 GUCY2F SLC17A7 B3GALT2 WSCD2 GSDMA MPZL3 TRIM2 PFN4 SNTG1 ACSL5 PLXNA2 GLIPR1 HSF5 SFTPD HSPA12B EID3 PIP5K1B ATL1 FOXP1 ENTPD5 AFTPH ST7L
SPCS2 LAMA1 HSD17B11 DNAI2 PLVAP GJA9 CA7 CXCL2 SLC26A11 RFXAP ABCC5 INHBA ANKRD34A BAAT HERPUD1 KLHL35 PLK5 ELAVL3 CRIP2 SMPDL3A SLC22A16 MTAP KAT8 PCDH1 ADAM30
KCNMB1 SLC5A9 TNFSF13 SLC22A13 RSPH6A KHNYN HGF PAX5 TMEM151A HYAL3 PKD1L1 UST CD1D BMP8A CD300A SLC5A7 RSPO3 SLC5A4 RXFP1 DUXB NFAM1 SLC46A3 SULT1A2 IGFL3 GJA10
EPCIP RAG2 RIPK4 BNC1 PLN ZNF225 STX19 CATSPERT RPS3 WDR64 ASB9 GPR37L1 F5 LAMA4 ABCA9 H2BC1 MYOCOS LOC122539214 C3orf85 LINC02560 TMT1B C17orf113 C1orf202 RAMACL LY6L
PEAK3 IQCN MUCL3 CCNP H2BC13 ALKAL1 MARCHF3 LRRC72 HAL SAMD14 CXCL17 TMEM236 ATP12A UROC1 NR1I2 SCN10A KCNG2 AMBP IRF5 IFIT2 ACOT6 ACTL10 ACTL8 TMEM229A LRIT3
HAP1 CDK8 ALG10B PPM1J TACR2 C6orf118 PRR18 C1QL3 PRRT4 KLRF1 SLC9A9 RUNX3 ZNF25 ZNF771 TLR7 OVOL3 COL10A1 PRSS50 DNAJB13 SOWAHD TXNIP ARHGAP40 ZNF703 ABLIM3 LGALS12
SYN1 CSTA IRAK1BP1 PAH KLHL5 GNMT CRYBB3 ZNF132 CCNA1 CIDEA NDUFA12 MFSD6L PAG1 MPZL2 GBA3 NEK8 FOXP2 SPTBN5 INSC ENDOU ACOXL FAM151A FNDC8 KRT222 CYSLTR1
AUTS2 COQ4 CRHR1 XK CSRNP1 MUC16 PLEKHN1 SIGLEC11 PCDH12 PLD6 GRIN3A CNGB3 PDZRN4 CFAP61 CHRNA4 DLX3 C22orf42 CLEC4A HSD11B1 RIMS2 CAMK2A TDRD10 ATP10B MTPAP TAF7L
MRAP MAMLD1 PEBP4 KCTD21 CTSS TBXA2R IGF1 ADAM11 ANKRD45 NWD2 SLC10A5 LY6G6C LRRC46 GCNT7 ERAP2 WAS PODN CTAG2 SPDEF HIGD1C CD22 ACADL MMRN2 OIT3 FNDC3B
S100A2 S100A5 MISP NCCRP1 UBE2I PHOX2A PTK6 RASSF6 NLRP14 DENND6B MRC1 ITGB1BP2 ETV2 RAD9B GIT1 CORIN ZPBP CD8B BCAS1 LAMP3 SMIM1 TMEM86A FGF10 TNRC18 C1orf185
GH2 WNT4 CDHR5 DDX4 CRYBG3 RBM12B A1CF ACAN ASCL5 CCDC170 NLRP2 TMEM81 TMEM213 GPRC5A GOLGA8M ANXA1 PPP1R3D PADI3 TGM5 FRMPD1 LHB SLC24A3 SNX7 ECD KLHL24
RAB3D KDSR FDXR FTH1 CAMKMT DHX15 TVP23C KAT7 SLMAP SLC7A2 ZNF765 ARPIN ZRANB3 MIDEAS SNRNP25 ZMAT5 STXBP5 FOXJ2 DLST STK16 PRDM5 KBTBD2 POFUT4 CCDC43 MZT2B
DDX11 FAM78A P2RY1 TSC22D1 CAPN2

Decreased expression (184):
C11orf71, ZBTB45, IQSEC2, EXT2, PDIA3, CRB3, ZNF385C, PTMA, NBPF9, PTPRO, DUSP3, HMGN2, FAM194C, CENPW, RADX, PSMA7, MCM7, VAMP7, HMGB1, CD163L1, SBK2, CADM3, TMEM229B, DUT, DACT1,
GAL3ST4, SLC4A11, TXLNA, NPY, PLA2G4A, C3orf70, RPL32, CYGB, HCST, DHDH, PROKR2, NDST3, HSPB2, CNBD2, HSPA5, RSPH10B2, CRYBA1, PCSK2, VEGFD, TMEM130, C2CD4C, MAOB, ACSL6, C5, COX6A2,
RIPOR1, SCML1, ENOX1, KLHL31, NTN5, IFIT1, KCNA2, PRIM1, ARF5, FAM120B, DOCK6, SYT3, FABP5, KDM5B, BEND3, APIP, RRP1B, ASCC3, ACTRT3, CARMIL3, RNF7, PCGF6, CIAO3, ZSCAN20, CNN3,
SIN3A, GPATCH4, ZNF780B, MCM3, SPOCK1, CYB5D1, SCG3, BST1, HSP90AA1, VMA22, ZNF587B, APOBEC3B, CYB561D1, DUSP1, PSD3, TBC1D24, RPS11, ZBTB7B, DAPK2, HDAC9, RAI1, ABHD17B, FUZ, HSPB1, ACLY,
MGST1, TMSB10, KANK1, OLFML3, FAM20A, TMEM258, TAF4B, HSPD1, PEX11G, HNRNPR, DYNLL1, CCDC175, SERP2, TNFRSF21, HNRNPM, SSU72, NEDD4L, ZNF260, ZNF30, INTS6, CENPK, TEX30, RPL37, TWIST2, HSPE1,
GNB5, EIF3B, NUP210L, GSDME, LRPAP1, TAP2, PDK2, KEAP1, TFCP2, RPS25, EIF3J, RBM25, AATF, POLL, NEDD9, PDIA6, CRYZL2P-SEC16B, ITPRID1, CCDC121, SLC12A1, CMYA5, ALG10, CASS4, DCDC2B, SCN2A,
CDK1, NOPCHAP1, HSD17B10, TMEM97, PRAF2, AGAP6, CDADC1, CCT5, AP1S3, ATP5F1C, INTS11, UGP2, CCDC85C, XRCC5, SLC35D1, ZNF630, MYORG, POLR1F, ACKR4, MARCHF9, STARD9, NTSR1, GRAMD1C, TRIM54, FBXW10,
CALB2, DDX18, PYROXD2, IL18BP, FEM1C, CYP2A13, ADAM28, ZNF816, IGSF6
